# CPC012 A549 6H-s1030-10.0

Organism: Homo sapiens
Source: Enrichr library LINCS L1000 Chem Pert
Set type: genes differentially expressed after treatment with a drug or compound
Resource: https://clue.io/

Up-regulated or higher (133):
ADAMTS7 AFF1 AHCYL2 AKR1C2 ALAS1 ALDH7A1 ALDOB ALOX5AP ANGEL2 ANKRD26 APIP APLNR ARHGAP28 ARID1A ARL4C ARSD ASS1 ATP6V0A1 ATP6V0A2 ATXN2L AVEN BCL6 BEST2 BNIP3 BRCA1
CA12 CALCRL CCDC91 CCKBR CCNA1 CCNA2 CD164 CDK13 CEP72 CHRDL1 CLEC4A CNOT3 CNOT8 COCH COL18A1 COL1A1 COPS7B CPOX CRY2 CSF2RA CXCL11 DAPK1 DBH DHRS12 DLEC1
DMPK DNAH3 EPOR F7 FBXO24 FOSL2 FOXN1 FPR2 FZD9 GADD45A GHR GINS3 GK GSC2 GTF2H3 H2AX HNRNPA3 HSPH1 HTR5A IDUA IFI44L IGF2R IGFBP1 IGHM IL1R1
IL22RA1 ITFG1 ITGA4 ITGB3 ITGB4 ITPK1 ITPR1 JUN JUND KCNK1 KDM6A KIR3DL1 KRIT1 MAP3K4 MCOLN1 MELK MMP1 NABP2 NAXD NFIB NOTCH1 NPBWR2 NPHP4 NPRL3 NR2F6
NRF1 NRSN2 NRTN P4HTM PAGR1 PATJ PDIA5 PKLR PLS1 PMPCA PNLIPRP2 PRNP PROM1 PSG3 PTGES PTMA RARB REEP4 RETREG2 RNH1 RSU1 ST3GAL6 TAF9B TBC1D9B TEDC2
TFCP2 TJP1 TLL2 VCAM1 XK ZNF132 ZNF821 ZNF83

Down-regulated or lower (111):
ACTR2, ADD3, ADRA2A, AHSA1, AHSG, AIMP2, ALDOB, ALX3, APOB, AQP1, ARHGAP25, ARHGEF7, ARID5B, ASMT, ATP6V0E2, B3GALT1, BAHCC1, BMP6, BMP8A, CALM1, CASKIN2, CCL5, CDADC1, CDK5RAP3, CDKN1C,
CES1P1, CETN2, CGGBP1, CHD3, CISD1, CLN3, CNPY2, COL11A1, CSPG5, CTRL, CYFIP2, DAXX, DCAF6, DDX3X, DMAC2L, DNAH17, DNAI2, DNAJC4, DOCK6, DRAP1, DSP, EHD1, EHMT1, EIF1AX, ELF5,
ELK4, EMC7, ERAP1, EYA2, FAM149B1, FBN1, FBXO11, FDFT1, FHL2, FKBP4, GABRR2, GAPDH, GCAT, GHITM, GNPDA1, GPAA1, H3C8, HFE, HLA-DMA, HNRNPA3P1, JMJD6, KCNA6, KCTD5, KDELR2, KIF14,
LPGAT1, LYRM1, MAPKAPK2, METTL4, NCK2, NIPSNAP1, NMT1, NOC2L, PCM1, PGRMC1, PHKB, PRKAR1B, PRR15L, PUM2, PUS7L, RAC2, RFX5, RPAP1, SFN, SGF29, SH3BP5, SLC5A6, TMCO1, TMEM258, USP14,
XBP1, ZNF783, ZNF787, ZNF79, ZNHIT2, ZNHIT3, ZNHIT6, ZSCAN12, ZSCAN16, ZYX, ZZEF1
